Set: LJP006 SKBR3 3H-sorafenib-10
Species: Homo sapiens
Database: Enrichr library LINCS L1000 Chem Pert
Set type: genes differentially expressed after treatment with a drug or compound
Resource: https://clue.io/

Up-regulated or higher (56):
- PMAIP1 (phorbol-12-myristate-13-acetate-induced protein 1)
- RHOB (ras homolog family member B)
- NET1 (neuroepithelial cell transforming 1)
- DDIT4 (DNA damage inducible transcript 4)
- AKR1B10 (aldo-keto reductase family 1 member B10)
- PSPH (phosphoserine phosphatase)
- ADM (adrenomedullin)
- TNFRSF11B (TNF receptor superfamily member 11b)
- IFRD1 (interferon related developmental regulator 1)
- HOOK2 (hook microtubule tethering protein 2)
- MYC (MYC proto-oncogene, bHLH transcription factor)
- SFRP4 (secreted frizzled related protein 4)
- SRD5A1 (steroid 5 alpha-reductase 1)
- IER3 (immediate early response 3)
- SAT1 (spermidine/spermine N1-acetyltransferase 1)
- JUN (Jun proto-oncogene, AP-1 transcription factor subunit)
- PHLDA1 (pleckstrin homology like domain family A member 1)
- ACKR3 (atypical chemokine receptor 3)
- RUNX1T1 (RUNX1 partner transcriptional co-repressor 1)
- CEP57 (centrosomal protein 57)
- S100P (S100 calcium binding protein P)
- NFKBIA (NFKB inhibitor alpha)
- NAMPT (nicotinamide phosphoribosyltransferase)
- CHAC1 (ChaC glutathione specific gamma-glutamylcyclotransferase 1)
- CBS (cystathionine beta-synthase)
- ASNS (asparagine synthetase (glutamine-hydrolyzing))
- CITED2 (Cbp/p300 interacting transactivator with ED-rich tail 2)
- SLC3A2 (solute carrier family 3 member 2)
- STC2 (stanniocalcin 2)
- COL14A1 (collagen type XIV alpha 1 chain)
- CHST15 (carbohydrate sulfotransferase 15)
- VEGFA (vascular endothelial growth factor A)
- CLU (clusterin)
- PRDX2 (peroxiredoxin 2)
- DUSP1 (dual specificity phosphatase 1)
- CD24 (CD24 molecule)
- PLAU (plasminogen activator, urokinase)
- DUSP4 (dual specificity phosphatase 4)
- NFIL3 (nuclear factor, interleukin 3 regulated)
- PSAT1 (phosphoserine aminotransferase 1)
- ATF3 (activating transcription factor 3)
- NUPR1 (nuclear protein 1, transcriptional regulator)
- DMTF1 (cyclin D binding myb like transcription factor 1)
- CCN1 (cellular communication network factor 1)
- CPS1 (carbamoyl-phosphate synthase 1)
- IKBKE (inhibitor of nuclear factor kappa B kinase subunit epsilon)
- TRIB3 (tribbles pseudokinase 3)
- NELL2 (neural EGFL like 2)
- GADD45B (growth arrest and DNA damage inducible beta)
- ATF4 (activating transcription factor 4)
- GADD45A (growth arrest and DNA damage inducible alpha)
- TSC22D3 (TSC22 domain family member 3)
- COL3A1 (collagen type III alpha 1 chain)
- PHGDH (phosphoglycerate dehydrogenase)
- RND3 (Rho family GTPase 3)
- NEAT1 (nuclear paraspeckle assembly transcript 1)

Down-regulated or lower (21):
DHRS2, EFNB2, FGFR2, FOLR1, GNAS, GPATCH8, HLA-DPA1, HLA-DQA1, HOXB2, HOXB6, HSPA8, IL13RA2, LDHB, MEGF9, MYLK, NBL1, PFN2, RPS11, SATB1, SNAP25, TCN1
